Organism: Homo sapiens
Source: Enrichr library Sciplex Drug Perturbation Signatures 2025
Set type: genes differentially expressed after treatment with a drug or compound
Resource: https://jaspar.elixir.no/

Up-regulated or higher (497):
WDR43, KIAA1958, EVPL, TET2, PDE3A, CAAP1, RPS18, TSPAN3, EXOC4, COPA, UBE2E3, DIAPH1, BNC2, FBXL2, ANKHD1-EIF4EBP3, CATSPERB, COX6C, TBCK, PDLIM1, SIAH1, MKNK2, CRIP2, UBN1, GPRIN3, SPTBN1,
AKAP13, PPP2CB, SMURF1, RPL6, GOLGA4, KYNU, TMEM123, ANKS1B, CNOT6, MLXIP, BCL2L1, CEP83, UBE2H, LRRC23, BCCIP, TJP3, ATXN7L1, SRRM2, SRBD1, PSMC4, ITGA6, MLPH, TM7SF3, SENP7, SMARCC2,
RBM10, MEIS2, PDSS2, FRMD3, RREB1, LRP1B, YAF2, SLC35D2, VTA1, SPAG1, PACS1, GABRB3, MUSK, ZSWIM5, TTC28, LMTK2, EXOC6, FNBP4, ZBTB4, AFTPH, UNC13B, EZH1, DNM1, TNRC18, PFDN5,
COMMD1, CTSD, MAP7, PTPN2, RAB3IP, STX12, DUSP16, TAF15, AP3M1, GNB1, IGSF11, MINK1, PBX1, ATRX, WWOX, ERO1B, UBE3A, RPLP2, EVC, GCLC, EYA4, NFATC2IP, SCO1, EMP2, CD82,
R3HDM2, PIGT, TNKS, FGD6, ARHGAP24, GAPVD1, ACLY, MPV17, CAMK1D, MGST1, PARD3, RPL8, ZNF644, UBASH3B, SLC25A32, FBXO21, KIF18A, NOL10, GULP1, TMEM43, ELP2, KYAT1, LYRM4, ERBIN, NUBPL,
LRBA, LMNA, CNTN1, RCAN3, SLC25A12, MOK, TMEM120B, BBS9, LGR4, MCPH1, AKAP10, SRC, PTP4A2, PDE7B, XPR1, GAREM1, UBA2, MYL12B, NEDD4L, RFT1, EVA1C, CXADR, ARK2N, TBL1X, LRRFIP2,
UBAP1, PIGN, AXIN1, MPG, PPM1H, CRADD, ZCCHC7, CPSF6, MCU, MTUS1, PJA2, AHCYL2, ABCC1, RAD9A, PRELID2, NEBL, TAF2, CDK6, RBBP7, CA12, CENPT, GPX2, MAML3, B4GALT5, EIF4G1,
MTCL1, UBE2E1, IGF1R, PLEKHA1, PIK3C2A, SETD2, STIL, FAM168A, ATP1B3, TSPAN15, SERGEF, NPAS2, VEGFC, RFX3, KLF12, SOX6, CMC2, CHCHD3, PNN, BICD1, LONP2, CERS6, MYO9A, ARMCX5-GPRASP2, ANK2,
ZKSCAN1, DHTKD1, PLD3, PDLIM5, NTN4, MLEC, OSBP, HNRNPA0, TBC1D12, SLC25A2, TM9SF3, CCND1, YJU2B, HIBADH, FBXW11, SMIM44, AREG, ALDH3B1, PPP3CA, ARID4A, HECW2, POFUT3, FBXL7, ENC1, RAPGEF1,
RPRD1A, RBM47, NCOA2, ZZZ3, RAB6A, TOMM40, TMEM67, SCAF4, HSD17B4, CLEC16A, ILRUN, MAVS, BICRAL, CYB5R4, ITPA, BRWD1, WDR72, PTPN12, RNF43, SETD5, CFAP44, MXD4, ANKMY1, DIP2B, FGD4,
KIF23, RDH10, UTP6, TM4SF4, ANKRD17, ZMYND11, GDNF, TRIP12, MTDH, RPL37, NUSAP1, TTC39C, MED13L, MICU2, COIL, SOCS6, FARP1, EPN2, DNAJC1, LPP, GOLIM4, CCSER2, HECW1, SMAD6, GDA,
NR2C2, THSD4, STAG2, PON3, SERPINA2, DHX40, MTMR12, NCKAP1, PCBD2, NARS1, PELI1, RBM15, BRCA1, ASTN2, PGAP1, RB1, LIMD1, SPIDR, NUP98, DAPK1, STRBP, SLC16A5, P4HA1, TSPAN5, MYADM,
PTPRJ, MFGE8, ARMC8, NMNAT2, RPS27A, CLHC1, GRK5, TKT, MRPL13, TC2N, UTP4, SRPK2, IKBKB, DENND5B, ZBTB20, PRKCA, NAPG, RPL13A, RBM26, TXNDC12, GSE1, HEATR1, PDE10A, RMND5A, MRPS27,
MYO5C, PTK2, RTN4, DOCK1, ANO6, ZNF507, ARB2A, LIMK2, SLAIN2, BUD23, SSH2, TACC1, ACACB, DNM2, COL11A1, BRF1, HLCS, TBC1D22A, ANO10, SPATS2L, KLF5, ARHGEF2, ENOSF1, STX8, LPCAT3,
PLCH1, TFCP2, CENPE, LPIN1, SLC22A23, MAP3K5, MAP2K5, ZNF652, KAT6A, DGKD, STAM2, TLN2, GFPT1, SEPTIN9, RTN3, KRCC1, KHDC4, SLC5A11, RITA1, API5, ZNF573, HOOK3, TRAPPC9, KIF14, RIC8B,
SIPA1L3, SEC23IP, ATP2A2, CDC27, RPS4X, PUS7L, EEIG1, SIRAL1, ANKH, DCTN4, STK24, NEK9, RPS6, PBX3, AGR2, U2SURP, ABCC2, SNX14, RAB10, HDAC4, RPS2, CELF1, KAT6B, TAC4, CAMSAP2,
ZFYVE26, ACIN1, CTNNA1, ZNF302, IMMP2L, XPO6, ALDH3A1, SLC25A29, ETFA, MUC5AC, FBXO42, SMOX, MBNL1, CNOT4, MAML2, ROBO1, TRERF1, GCNT2, CNKSR3, RPLP1, SWAP70, RBFOX3, FMNL2, TOB1, SMG5,
SRGN, TMEM135, SH2D4A, PTMA, ADAM17, MAGED1, BMP2K, NQO1, MAP2K6, RIN2, CDHR3, CBFA2T2, ZHX2, PGM1, WWTR1, UBC, PDE4D, MTCL2, ATXN2, SMG1, PRKAR2A, ZFHX3, DLC1, ZMPSTE24, OLA1,
MYO18A, TBC1D5, TET3, MCFD2, TCEAL4, CEP55, EIPR1, SLC12A2, ALDH3A2, DPP8, CHST11, CBR4, GEN1, RABGAP1L, MRTFB, CEMIP2, KLHL27, PYGB, MPZL1, PTPRF, ERP29, EXT2, USP25, CCDC138, CRIM1,
FAM120C, NKAIN3, CAVIN1, ASCC3, LDLR, KDM6A, MLLT6, ANXA1, FBXL17, MYO1E, MYCBP2, NT5C2, GLIS3, DPP7, ARHGAP11B, RPL27, DIP2A, GTF2F2, CSNK1G2, TNPO3, BCAP29, LARP1

Down-regulated or lower (499):
EPAS1, UBXN4, NEMF, WWP1, ST6GAL2, RANBP2, PLEKHH2, ACTG1, GCLM, SPPL2A, DCLK2, ANKIB1, GTF2I, FOXP1, BTN3A3, AKT3, TNFRSF21, LSM14A, COP1, MKI67, HDLBP, PDXK, TUBB, PLD5, DDX54,
LAMB1, TNFSF15, PLCB1, EFTUD2, GPATCH2L, TPM4, ALDH1A1, SERPINE1, WAC, EIF3A, PFN1, RPRD2, EIF1, RICTOR, KRT8, METTL16, SLC7A5, OGA, ELK4, ZMAT4, TANC1, EML4, GPBP1L1, BICC1, PRKRIP1,
RBM6, CLU, NEO1, HDGF, ZMYM4, CYB5B, MED13, CSTPP1, DDX17, PATJ, FTH1, GLS2, FAF1, DHX29, PRPF6, CCDC92, DAND5, AOPEP, ANK3, CLCN3, UGGT1, XIAP, AEBP2, GAB2, DENND4C,
XPO1, TXN2, LRP10, LUC7L3, LRRC41, ILKAP, CAPNS1, FAT1, ZNRF3, DGKH, NOP58, EXOC6B, TRIM56, MTHFD1L, CEP290, RBBP8, PSMD14, ERRFI1, CDK13, PHC3, TMEM65, RECQL, PLIN4, CANX, HNRNPL,
CP, NPRL3, CCT7, SH3PXD2B, FCGBP, RBPMS, INSR, MALT1, NR2C1, MAPK1IP1L, EGLN1, PCNX1, SAP30BP, RPS7, RARS1, KIF21A, LPAR1, RPS19, BOD1L1, TAMM41, MEIS3, CCDC91, SMYD3, PLCE1, GPC6,
PSMA7, HIPK2, KANSL1, BSG, SEMA3C, KRR1, YARS1, LPGAT1, MKLN1, DOCK10, FN1, ENO1, CCDC47, CLASP1, SKIL, RNF115, MAP3K14, KRT81, ADGRG6, KIF13B, EHBP1, PM20D1, ACSL3, RASSF8, AUH,
HACD3, NUP133, EIF5B, CCT3, ABCC4, BNIP2, L2HGDH, PSME4, ICE1, ERMP1, TOP2B, ABCC3, NDC1, VCAN, KLF3, POLR1A, NKTR, IMMT, IGFBP4, AKR1C2, HACD2, FGFR1, TJP1, GPATCH8, CHD3,
MUC5B, VEZT, VIM, MDM2, EPB41L1, SON, TCF7L2, KCNT2, VAC14, WWC1, XRCC5, ARHGAP35, RPS5, RAB3GAP1, SLC1A5, BMPR2, ELL2, LINGO2, EZR, R3HDM1, SFSWAP, PARVA, SPAG9, DYNC1H1, BRAF,
CHD8, MAP3K21, ATXN1, MCM8, HSP90AA1, SAMD4A, REV1, PIP5K1A, MAP1B, PRPF40A, EDN1, PRAG1, FTO, GFM1, ASAP1, GOLPH3L, PTGR1, CAPN2, RAB11FIP3, PTCD3, LTBP1, CPSF2, XXYLT1, SMG6, ACER3,
PDE8A, BTAF1, MAP4K4, HIP1, TM4SF20, SLC7A11, RPL15, RPS23, IWS1, DUSP4, PAPPA, LRMDA, GDE1, BRI3BP, FEZ2, KIAA0232, MPRIP, RALGAPA2, PPHLN1, WIPF1, RBL1, AXL, PPP4R3A, HEATR5A, LLGL2,
NR6A1, PTBP3, REEP3, CUEDC1, PDS5A, PAFAH1B1, TPI1, GPRC5A, DDX50, KRT18, SCD, DBF4B, ZNF331, RHOA, ARHGEF12, YWHAE, PKM, SLC39A11, RRP12, AGPAT5, RPL7A, WDR33, ALCAM, EZH2, THRAP3,
RNF111, SLC9A7, NRF1, TMEM87A, HIF1A, SLTM, WNK1, C1RL, METAP2, DNAAF9, LRRK2, KTN1, PHIP, CELSR1, THSD7A, TRIM28, DCTN2, HMGCS1, DIAPH2, PDE7A, PKN1, RAP1B, LOC112694756, SLC3A2, GNAS,
NEDD4, TANC2, CLIP2, BIRC6, DSG2, RNASE12, TCF12, ATE1, NMT1, GRAMD1A, GTF3C1, CLTC, FUBP3, THRB, PHKB, CYP24A1, CEP350, EPHX1, CMSS1, PDIA4, LHFPL2, S100A6, KPNA4, THOC2, SMAD3,
FCHSD2, DKK1, PRRC2C, BMPR1B, SLC35A4, ZFAND3, NFIA, CPT1A, MRTFA, AVPI1, SEL1L, PSMD3, IGF2BP3, YWHAZ, SLC35B4, LASP1, AKR1C3, INTS7, ASPM, RAD18, EPB41L5, H3-3B, P3H4, CPEB4, UBR5,
SNX25, TUBA1B, ZC3HAV1, ANKRD11, KANTR, URI1, DNMT3A, ASAH1, PTER, PCYOX1, RNF213, RIOK3, NBAS, ITCH, ANXA2, ASH1L, ITGAV, FILIP1, POTEF, CSDE1, PAWR, CKAP5, FGG, XPO7, HERC4,
POLR2A, TUBB4B, POLR2B, PTPRM, KANK1, CPLANE1, GBE1, CCT4, EGFR, TMOD3, MGLL, AKR1C1, KPNA3, MYO19, AKAP9, MAGT1, UBAP2, TNPO1, MEGF8, CRK, PPM1G, SRFBP1, RPS9, SYTL2, PLCB4,
PCDHB16, CENPF, EIF2S2, TGM2, ESYT2, TGFBI, SYCP2, CHD6, KLHL5, SNRNP70, ZNF518A, PCBP2, PCDH9, NFX1, HECTD4, SINHCAF, SPAST, SLC4A7, TGFB1, RPL4, FLNA, DCBLD2, TRIO, MACROD2, PUS7,
NR1D2, TMCC1, MAP2K4, CSE1L, RPS17, KIFC3, EIF4A1, TUT4, VCP, LUC7L, CDC42BPA, NUMB, ZFYVE16, UBP1, MORF4L1, PAQR5, ZC3H13, PPP2R2A, EPB41L4A, TBC1D8, RABGAP1, POLK, PHGDH, BAZ1A, RPL18,
USP3, ETF1, NRG1, KPNB1, RPS3, DPYSL2, OSBPL1A, RPS13, ARHGAP18, TSPAN14, EIF5AL1, ROCK2, PGM2L1, FTL, SLC38A2, TNFRSF10B, B4GALT1, SHANK2, SLC38A1, RAB3GAP2, CAMKMT, PRKDC, AQR, CSGALNACT1, GALNT11,
UNC5D, DST, TFPI, PDIA5, PIP4K2A, TNS3, GLYR1, NRCAM, LDHA, ARHGAP26, AKR1B10, RERE, SRGAP1, ZFAND6, NAP1L1, NCOR1, GALNT1, CHGB, ADAM10, ANKRD28, PRPF8, TCF25, MAGI3, RBM39

Set: A549 DASATINIB 1ΜM 24H
